A549 ENTINOSTAT 1ΜM 24H
Homo sapiens, Enrichr library Sciplex Drug Perturbation Signatures 2025

Set type: genes differentially expressed after treatment with a drug or compound
Resource: https://jaspar.elixir.no/

Up-regulated or higher (499):
AAK1, ABL2, ABLIM1, ABTB2, ACACA, ACSL3, ACSL4, ACTN4, ADAM23, ADAM9, ADD3, ADGRL1, AFF1, AGFG1, AGPS, AGTPBP1, AHNAK2, AK3, AKAP12, AKAP6, AKR1B1, AKR1B10, AKR1C1, AKR1C2, AKT3,
ALDH1A1, ANK2, ANKRD11, ANLN, ANTXR1, ANXA1, ANXA4, AOPEP, APOO, APRT, APTX, ARHGAP18, ARHGAP29, ARHGAP32, ARHGEF12, ARID5B, ARL4C, ARL6IP5, ATL3, ATP1B1, ATP2B1, ATP5MC1, AUTS2, B4GALT5, BICC1,
BICDL1, BMERB1, BNC2, C1GALT1, C3, CACNA1D, CACNB4, CACNG7, CADPS2, CALM2, CALR, CAMK1D, CAMKMT, CAND1, CAP1, CARMIL1, CASK, CAVIN1, CCDC80, CCNYL1, CD44, CDCP1, CELSR1, CEMIP2, CHD4,
CHD9, CHST11, CISD1, CLEC16A, CLSTN1, CMIP, CNKSR3, COIL, COL5A2, CPEB3, CSTPP1, CTBP2, CTSB, CUEDC1, CXXC1, CYB5B, CYP24A1, DCBLD2, DENND1A, DENND4A, DGKH, DHCR24, DHCR7, DHRS7B, DIAPH2,
DLG1, DNAH14, DNAJB1, DNAJC1, DNHD1, DNM2, DNM3, DOCK3, DOCK4, DOCK5, DPYD, DPYSL5, DSPP, DTL, DTNB, DZIP1, EEF2, EEPD1, EGFL7, EGFR, EIF4G3, EIF5B, ELF3, ELL2, ELOVL6,
EML4, EML5, EMP2, ENAH, ENO1, ENTPD4, EPB41L4A, EPHB2, EPS8, ERC2, EREG, F11R, F2R, FADS2, FAM107B, FAM13B, FASN, FCGBP, FDPS, FGD4, FGD6, FGFR1, FLNA, FLNB, FNDC3B,
FRMD5, FSCN1, FYN, GALNT10, GALNT6, GAPVD1, GDA, GGT7, GLCE, GLO1, GLS2, GMDS, GNAI1, GOLGA2, GPAT3, GPC6, GRIN2B, GRIN2D, GSE1, GSTK1, GTF2IRD1, H1-3, HDAC9, HERC4, HIF1A,
HMOX1, HSDL2, HSP90AA1, HSPA4, HSPA5, HSPB1, HSPH1, IER3, IGF1R, IGF2BP2, IGSF10, IMMP1L, IMMP2L, INA, ITGA3, ITGAV, JAK1, JAZF1, KALRN, KCNK5, KDM2A, KIAA0930, KIAA1671, KIF11, KIF14,
KIF2A, KIF3C, KIFC3, KLHL29, KMT2A, KRT18, KRT19, KRT7, KRT8, LAMA5, LBR, LDAH, LDLRAD3, LGMN, LHFPL2, LIMCH1, LMO7, LPIN1, LPP, LRBA, LRIG1, LRRC23, LRRC4B, LRRFIP1, LTBP1,
LTBP4, MACF1, MACROD2, MACROH2A1, MAGI3, MAML2, MBD4, MBNL1, MBNL2, MBOAT2, MCM6, MCM8, MCU, MED12L, MEGF8, MEGF9, MELTF, MGAT4B, MGAT5, MIB1, MICU3, MKLN1, MLLT3, MLLT6, MORC2,
MORC4, MOSMO, MPG, MTFR1, MTUS1, MUSK, MYCBP2, MYH14, MYO1D, MYO1E, NAA50, NCOA3, NEBL, NEK9, NFAT5, NHERF1, NHS, NIPSNAP1, NMNAT2, NPAS1, NR2C1, NR6A1, NRCAM, NRG2, NT5C2,
NUSAP1, NXN, OGDH, ORAI2, OSMR, P3H4, PACSIN2, PALLD, PANK3, PARD3, PARD3B, PBX1, PCM1, PCNX2, PDE1C, PDE4B, PDE4D, PDZD8, PECR, PEG10, PIBF1, PIEZO2, PILRA, PITPNC1, PKM,
PLAGL1, PLCB1, PLCE1, PLCH1, PLD5, PLEKHH2, PLPP1, POTEF, PPIP5K1, PPL, PPM1H, PPP2R2A, PPP6R3, PRAG1, PRAME, PRELID2, PRKCA, PRKDC, PRRC2C, PRSS3, PSD3, PTBP3, PTGES2, PTK2, PTPN12,
PTPRG, PTPRJ, PTRH2, PXDN, QTMAN, RAB10, RAB3B, RAD51B, RAI14, RASSF3, RASSF6, RBBP7, RBFOX2, RBM20, RDX, RERE, RHOA, RHOB, RHOT1, RNASE12, RNF13, RNF217, RNF220, RNF24, RNFT2,
ROBO1, RORA, RPL31, RPS3, RPS6KA6, RPS6KC1, RRBP1, RTN3, RTN4, RUSC2, SAMD12, SBF2, SCD, SCD5, SDC1, SDCCAG8, SDK1, SDK2, SEMA3A, SEMA6B, SEPTIN11, SERPINE1, SERTAD2, SETD2, SETD5,
SETD7, SFMBT2, SGPP2, SH3KBP1, SKAP1, SKAP2, SLC19A3, SLC23A1, SLC25A5, SLC2A6, SLC35D4, SLC38A1, SLC4A8, SLC7A2, SLC9A7, SLIT3, SLMAP, SLX4IP, SMAD3, SMCHD1, SMURF1, SMURF2, SMYD3, SNRNP70, SNX27,
SOAT1, SORT1, SOX6, SPATS2L, SPTBN1, SPTBN4, SRBD1, SRGAP2, SRR, SSH2, STAT1, STAT4, STAU2, STK10, STON2, STOX2, STRA6, STXBP1, SULT2B1, SWAP70, SYBU, SYT1, SYTL2, TACC1, TANC1,
TANC2, TANK, TASP1, TBL1XR1, TCF7L2, TENM3, TESC, TEX15, TGFBI, TGIF1, TGM2, TGOLN2, THOC2, TIMP2, TKFC, TKT, TMEM135, TMEM156, TMEM245, TNFAIP8, TNIK, TNS4, TOB1, TOP2A, TOX4,
TPD52L1, TPI1, TRAK1, TSG101, TSPAN14, TSPAN5, TSR1, TTC7A, TTLL10, TUBA1A, TUBB, TULP4, TXNDC11, UACA, UBAC2, UBASH3B, UBB, UBE2E2, UBE2H, UBQLN1, UBR4, UGGT2, UNC13A, URB1, USP24,
USP3, USP49, USP9X, UST, UTRN, VCAN, VCL, VEZT, VMP1, WWC1, WWC2, YWHAB, YWHAE, ZC3H8, ZDHHC2, ZFAND3, ZFAND5, ZMYM2, ZMYND8, ZNF217, ZNF274, ZNF367, ZNF609, ZNRF3

Down-regulated or lower (500):
RPL19, P4HB, SLC7A11, EGLN1, UBL4A, PTPRA, NSD2, CREBBP, ABCC1, SENP6, TP53, SPRED2, SGCD, TBL1X, CSNK1A1, KPNB1, RPS8, CENPP, ZNF207, SHLD2, CTCF, SPATS2, CELF1, IDE, KYNU,
CTSD, PCBD2, PER2, HIPK2, CNTNAP3, CTSA, UBA2, CERS6, URI1, TOB2, CEACAM6, MAP3K2, HGSNAT, DRC8, GSR, ABCC2, RBM5, PDLIM5, RNASE3, YWHAZ, REV3L, ARID2, USP34, TAF1D, UTP20,
KLF5, NHSL1, BMPR1B, LRIF1, KIAA1958, ARFGEF2, SYMPK, PDE8A, SLC7A5, GABRB3, TRIP12, SLC3A2, RUFY2, STYXL1, PHF14, BRAF, CNTNAP3B, EIF3A, RPLP1, EPB41L1, NRP1, MAPK6, MGST1, ABR, MYO10,
RPL13A, GPR135, MFF, SCAF8, RPS19, EHMT1, SETBP1, QSER1, LMAN2, PARVA, TLK1, ITSN2, DLGAP4, CSGALNACT1, PDIA6, WDR44, FARS2, NCOA6, KDM3B, AKAP13, SIPA1L3, TARBP1, MZT2B, MYOF, SUMF1,
ITGB1, MED13, CD55, ALDH3A2, IGFBP3, TNFRSF1A, ATAD2B, FNBP4, GPRC5A, LPGAT1, FOXP1, METTL16, EIF4B, RACK1, LUC7L3, PRPF3, SMOX, SH3RF1, CAMK2D, RPL32, FAF2, PPP2R3C, BCAS3, SPPL2A, GNPDA1,
KMT2E, ZHX2, GCLM, RPSA, YME1L1, TULP3, NR3C1, KCTD20, SOS1, CATSPERB, PTGR1, NR1D2, ECT2, SMC5, JMJD1C, ST6GAL2, ASH1L, PMEPA1, WDFY3, ZFHX3, TMSB10, RHPN2, ZSWIM5, SLC25A21, POC1B,
DYRK1A, CSPP1, CAPNS1, RBBP8, CBX5, SKIL, ZMYM4, UBE4B, TM9SF3, ZFP64, AARS1, PCYOX1, TNS3, ORC3, MIS18BP1, SEPTIN6, TMEM120B, VCP, NIPSNAP2, ERCC6L2, EXT2, DOCK1, BOD1L1, TASOR2, HM13,
MVP, DENND4C, VPS51, COMMD1, GLG1, GCLC, NEDD4, SHANK2, ZCCHC7, INTS10, SLC25A13, ECPAS, PARP4, UBE2R2, CRIM1, PSMB5, WDR70, NUCKS1, CUX1, LARGE1, VPS35L, METTL8, HNRNPL, CCNI, VPS13B,
RPS18, RALY, KANSL1, KRT81, NPLOC4, FTH1, DUSP4, ZRANB3, MIDEAS, GPRIN3, CLU, ADGRG6, PHACTR2, CASP8AP2, CPLX2, ALDH3A1, WDR20, SMAD2, SMIM44, DIP2B, TBCE, PAN3, RPRD2, RHOBTB1, INTS2,
PRKRIP1, ARID1B, LYRM4, HNRNPC, NCOA2, PTPRM, RPL14, PRKAR2A, MPHOSPH9, SRPK1, BCLAF1, ABCC3, PIR, KLF3, JADE1, ABCC4, MBD5, RPL15, LSM14A, TRIM37, CPNE8, LONP1, KAT6B, ALDH2, ZBTB20,
XRCC5, TGFBR2, TBX18, RAB1A, BPTF, ELF2, COP1, NBEA, ETV6, RPS6KA3, NAMPT, NUCB1, DYM, SEC11A, SNX13, SP3, COG7, SLC22A23, ADGRE5, FOSL1, CRADD, USP36, MTDH, TNPO1, NSD1,
LASP1, PLAA, KIF13A, LRRK1, GPATCH8, VTI1A, TRPM7, SQSTM1, CDR2, ZNF254, ZNF148, CDK13, PAPPA, PUM3, TMOD3, NTN4, PCDHB16, MARK3, DAPK1, MAP3K14, EFTUD2, TP63, NQO1, RBFOX3, TCF12,
RBMS1, GAPDH, GEN1, GSK3B, PPP2R5C, NR2F2, NEDD9, WAC, CYP2S1, ZNF146, PHC3, CTPS2, ATE1, WWOX, THSD4, IBTK, TET3, PHACTR4, RBM26, TCP11L1, SEPTIN9, TATDN1, ZBTB38, MUC5B, RBM39,
ATG7, AVPI1, PPP6R2, RUFY1, NECTIN2, TM4SF1, MUC5AC, CEP350, CA12, PSMD11, DARS1, IPO7, BAZ1B, PKP4, LOC112694756, TFCP2, UBE2N, OPHN1, RPS11, HP1BP3, BRD4, POM121, UBE3A, ZNF518A, FAM120A,
ITFG2, FBXL17, SMG6, SLC71A2, ANXA2, ASXL2, WSB1, TUBA1B, POM121C, IQGAP1, MSRB3, AKAP9, COX8A, TCF25, RPL5, ATXN7L1, SFXN5, IGF2BP3, CFLAR, GLIS3, ERMP1, IGF2BP1, TBC1D5, COPS3, PRPF6,
TMBIM6, SEC31A, CUL5, RPS17, VPS53, HEATR1, STAT3, ACBD5, THSD7A, PDE7B, GCC2, PDE3A, CLNS1A, SRRM2, BTBD7, ZNF644, MYO5C, FILIP1, ZNF638, GDI2, EIF5AL1, TBC1D8, SLC22A3, SPATA6L, HERC2,
GULP1, FGB, RPS5, SLC20A2, HNRNPUL1, OLA1, PUS7, AK1, HIPK3, ADAM17, CCT5, LARP1, VIM, PDE10A, UNC13B, PHGDH, PPIB, TMEM131, FYCO1, DDX17, GNAQ, SINHCAF, KMT5B, SLC35F3, OGA,
SLTM, PAFAH1B1, AVEN, SLC45A4, MISP, IGSF11, USP32, TMEM117, EEF1D, DNM1, PCDH9, MTR, ARHGEF28, GRAMD1A, FN1, OPA3, CACNA2D1, RILPL1, RNF19A, UBE2L3, AXL, PPP3CC, RIOK3, GGNBP2, SUCLG2,
GCN1, VPS54, TALDO1, SERPINA2, MRPL13, FTL, RAP1B, CUL3, RPS7, CPSF7, SMOC1, AKAP8L, TRIOBP, SLC25A2, NNMT, BICD1, ELOF1, PHB1, ATP1B3, HDGF, MSI2, ZZEF1, DENND5B, HDGFL3, PAQR5,
CLIP1, TNRC6B, EZR, RAB11FIP3, PLEC, LRRFIP2, PSME4, TRAM1, CENPF, QRICH1, ALDH3B1, EDN1, CNOT10, GBE1, MYADM, BRIP1, TFPI, MLPH, NFATC2IP, SEPTIN10, TNFSF15, EPN2, PPP1R13B, NFX1, AGAP1
